Organism: Homo sapiens
Source: Harmonizome dataset Tahoe Therapeutics Tahoe 100M Perturbation Atlas
Set type: drug perturbation
Association: gene-drug perturbation associations by differential expression of gene following drug perturbation
Measurement: gene expression by RNA-seq

Increased expression (100):
MTSS1 PALM2AKAP2 SLC35F3 FTH1 LMO7 PLEC ABI3BP TGM2 CD55 RAI14 PDE4D ST3GAL6 NFATC2 MEF2A EFHD2 NRIP1 LRRFIP1 BHLHE40 AKAP13 PODXL HSPG2 LAMC2 VEGFA HLA-E PDLIM5
CALB1 PTK2 NAV2 THSD4 KCNMA1 GRB10 DHFR ARHGAP21 SLC12A2 JMJD1C PSD3 RABGAP1L IL1RAPL1 CELSR1 DENND1A FUT8 SQLE FN1 ANXA1 BCAR3 SLK ITPR3 PCDH1 RNF217 HERC4
GBE1 SIK3 ASAP1 RFX2 SQSTM1 SPIRE1 ESYT2 ZEB1 UTRN DST ABLIM3 IGF2BP2 SOD2 AGAP1 FAF1 RASAL2 SULF1 SLC14A1 RLIM BACE2 SLCO1B3 SLC5A3 PPARG KCNK1 ATP9A
NEBL SULF2 HIVEP3 CYSTM1 KLF12 PTPRB DOK5 ADAMTS6 LDLR YOD1 SRSF4 MBNL2 ADAMTS16 HMGA2 SMC5 RAD51B MX1 RPS6KA5 GRK5 ARIH1 NUMA1 OPTN ANO1 BRIP1 GPRC5B

Decreased expression (100):
GAPDH, ENO1, TMSB10, UBC, MT2A, FLNB, PTMA, RPS21, B2M, PGK1, KRT17, ARL6IP1, CLU, LDHA, HSP90B1, MYOF, RPS27A, APLP2, RPLP2, POTEF, TIMP3, PKM, RPL23, STC1, HSPA5,
RPS3, TOP2A, IFITM3, GNAS, CEMIP, HSP90AB1, CTNND1, RPS12, NUCKS1, LOC112694756, TMSB4X, TPT1, CANX, S100A6, NAMPT, ATP1B1, NPM1, NAP1L1, TXNIP, SERINC3, ITGA6, RPLP1, AHNAK, RPL11, ALDH3A1,
KTN1, GOLGA4, RPS13, ITGA2, RPS24, CALU, RPS19, RPS8, LMNA, ERC2, CUL4B, ASPH, RPL8, VMP1, CALR, RPL37A, MBNL1, S100A9, VCL, YWHAB, PNISR, IFITM1, S100A10, RBM39, PCBP2,
TPX2, IFI6, PLAT, TOP1, ZC3HAV1, PRELID2, GPRC5A, TM4SF1, RPS25, CTNNA1, PDIA3, ID1, UBE2V1, RPS23, YBX3, FTL, RACK1, FNDC3B, RPL27A, HLA-B, ANLN, YBX1, RPL12, COX4I1, RPL31

Set: Sodium Salicylate_Hs 766T
Sodium Salicylate perturbation in Hs 766T cell line (Tahoe Therapeutics)
